Set: MGS574 Human myocardium dilated cardiomyopathy after Heartmate I v before GSE21610
Species: Homo sapiens
Database: Enrichr library SysMyo Muscle Gene Sets
Study: GSE21610
Set type: genes differentially expressed in disease samples or models against controls
Resource: http://sys-myo.rhcloud.com/

Down-regulated or lower (11):
CCL2, DMXL2, RGS4, BMP6, GJA1, SELP, CKB, NPPA, DACT1, PPP1R3C, DSC1
